# FCRLA

Organism: Homo sapiens
Source: Harmonizome dataset LINCS L1000 CMAP CRISPR Knockout Consensus Signatures
Set type: gene perturbation
Association: gene-gene associations by differential expression of gene A following perturbation of gene B
Measurement: gene expression by L1000 assay

Fc receptor like A (NCBI Entrez Gene Database, 84824)

Increased expression (245):
COL4A5, TSPAN13, S100P, GNA11, MTCL1, NKX3-1, CLU, MEIS2, ZMIZ1, HSPB8, EIF5A, MAGEA3, OLFM4, BAG3, KCNK3, ELANE, PBX1, SLPI, STEAP1, CSTA, RHOB, TPSAB1, ADIRF, PPBP, TBC1D9,
CX3CR1, KANK2, TNS3, KIF20A, GPX1, BASP1, NOTCH2, DHCR24, KIF5B, EZR, KCNJ16, HMGCS1, AUTS2, SORBS1, KRT19, FGFR3, CLC, DEFA4, RERE, GRIA2, FN1, COL4A6, PLPP3, TCF4, PIGB,
RNASE3, APOA1, LAMC1, CRYAB, ANXA3, EIF4G3, SERPINI1, PMP22, SOX9, LDOC1, TRIB3, AZU1, LRIG1, NETO2, MATN2, PHACTR2, TIMM17B, SLC26A2, LAPTM4B, PCP4, BPI, ADAMTS1, ABCD3, F3, TENT5A,
KRT18, FHL1, MS4A3, CEACAM8, NECTIN3, CYP4B1, MSMB, BLTP2, ADGRL2, SLIT2, CST3, SPEN, CPE, SLC7A5, ID4, REEP1, ICMT, LYZ, POLR2D, ARHGAP29, SCGB1D2, BCAT2, ADCY9, SNAP25, FGF13,
KAZN, CFD, GNG12, MNAT1, TFF1, MECOM, SSX2IP, MYOF, XIC, DHRS2, IL6ST, CCL2, GPC3, R3HDM4, CNPY3, GSTM3, PDGFD, PF4, ZNF512B, TCTA, GPD1L, TRIO, HSPA6, HPRT1, SPINT2,
ANKRD10, STC2, G3BP1, PPP1R3C, CADM1, CHST15, APOB, VCAM1, DUSP3, MMP2, HMOX1, CTSG, RPS6KA5, CLGN, MFAP3L, GLIPR1, HEBP2, ARB2A, CHD7, PPP1R15A, PCDH9, PRG2, SERPINB8, NNMT, AGR2,
NEFH, TGFBR2, NEDD9, HYOU1, DDAH1, SQLE, TSPAN6, NRN1, MAP7, C2CD5, DNAJA3, PGD, CBX1, ANKS1A, MARCKS, SETBP1, RNASE2, DLK1, SERINC5, IDH1, YAP1, LTF, SC5D, NR2F1, STK39,
AHCYL1, ALDH3A2, IFT57, CCK, FOLR1, SLC14A1, CPA3, IFT20, GPM6B, COL1A2, SCUBE2, MGAM, TBL1XR1, AKR1C3, PRAME, GATA2, HHEX, P2RX1, ASNS, PLA2G4A, JCHAIN, LGR4, FYB1, GDF15, DGCR8,
BLNK, EVI2A, PLAGL1, SLC38A1, DNAJC15, WWTR1, NUDT4, USP48, PRDX2, GSTA4, ASXL2, PTGDS, RTN1, LAMA5, MPZL2, NADK, LOXL2, PBX3, KLK3, CAMK2N1, SH3BGRL, SLC16A4, APMAP, FUT8, CAVIN1,
TP63, SIK1, AGL, MAL, SPOCK1, GALNT14, HMGN3, NDRG1, TRAPPC3, MXRA7, PRKAR2B, COPS7A, PSMB9, EIF2S3, KIF18B, NPTN, STX7, PANK3, ELP1, SKP2

Decreased expression (229):
ATF3, TUBB2A, IFI27, BAMBI, CDC20, RPS4Y1, CD52, IFI44, MX1, IFI6, IFIT1, IFI44L, SFRP1, ISG15, AREG, KLF6, CXCL8, ASS1, CHI3L1, OXA1L, INHBA, THBS2, OAS2, MUC5B, RNASE1,
IRF7, BPHL, RAMP1, EIF1AY, UBE2L6, OAS1, ITM2C, MX2, KDSR, CCL13, CEACAM6, CLDN10, UPP1, MUC2, GLS, IFIT3, EGR3, TSPAN8, LGALS4, CLDN7, PROM1, ARID4A, IER3, PDZK1IP1, BEX4,
IFITM1, LY6D, CD55, THBS1, MACF1, TXNDC9, AKR1B10, ISG20, IFI16, GPR137B, OASL, MAFF, IFIH1, CFH, WT1, TMEM176B, DPYD, TLE4, HPGD, NFATC3, SERPINB4, SELL, EGR2, LAMB3, MRPS16,
TMEM45A, GABARAPL1, HERC5, HSPB1, PDGFRA, LAMP3, SERPINB3, UFM1, S100A14, CCL8, TFF3, CCN2, PHLDA2, INAVA, SLC25A6, RSAD2, BAALC, KDM5D, HERC6, TFPI2, CRISP3, HOPX, MUC5AC, NES, F2RL1,
S100A10, COL10A1, RARRES2, TAGLN2, CYTIP, ADH1C, PLK3, PLIN3, PSMD3, IER5, ECM1, RPS14P3, TSPAN1, SLAMF1, GYPC, GRB7, PSMD13, BHMT2, CALML5, MXRA5, PELI1, GABRP, MDK, DDIT3, CXCL2,
DDX60, ACTA2, IVNS1ABP, KIF14, ACP5, CD48, MCOLN1, PON3, SFRP4, TNIP1, IL1RN, CXCL14, OPTN, ETFB, SP110, AQP9, CHGB, TMEM176A, TFAP2C, ARPC3, RBM3, HSPH1, RAB11FIP1, FCGBP, NFIL3,
GMDS, HEY1, DSE, PHF11, PTCH1, IL6R, EFNA1, IL32, PMAIP1, CCL20, PUF60, SOCS1, CCL22, PLTP, CPM, EEF1A2, MCL1, RAB38, UBE2S, TNFRSF10B, RPL36, RGS10, KMO, SPINK4, RFTN1,
DNAJB1, DDIT4, PADI2, CIAO2B, CA2, ADH1B, OAS3, CEACAM5, HBEGF, PPL, SPRR1B, ISL1, ARHGEF6, TCIM, LCK, LSM5, CD59, KRT1, VNN1, CHMP1B, LTB, TUBB6, SOAT1, CGRRF1, ZNF3,
COG7, DDX3Y, NFASC, PLA2G4C, CDO1, EREG, DMTF1, UGT2B17, PODXL, CLCA4, TICAM1, GAPDH, FMO5, SPRR1A, MDFIC, SNHG32, HAND2-AS1, GUK1, CNTN1, TRIM22, PSAP, GCG, UGDH, GOLGA8A, GSTO1,
FABP5, CD209, G0S2, DEFB1

Link: https://ncbi.nlm.nih.gov/gene/84824
